# Climbazole

Organism: Homo sapiens
Source: Harmonizome dataset DeepCoverMOA Drug Mechanisms of Action
Set type: drug perturbation
Association: gene-small molecule associations by differential expression of gene following small molecule perturbation
Measurement: protein expression by mass spectrometry

High expression (100):
CYP24A1 NR1D2 DHRS2 TNNC2 CYP51A1 GPRC5B TIMCC CRIM1 RFWD3 PCBD1 ZRANB1 SERPINC1 FAM76A KLHL29 ARHGAP11A IGF1R CCDC57 PRKX ZNF414 ZSCAN25 ZNF552 NAV3 CCNYL1 CORO2A ZNF431
CEP57 MAZ ZNF484 SLC23A2 ELFN1 ITGB3BP SLC12A8 TMSB10 HNRNPU ALKBH6 PFKFB1 WDR90 YY1AP1 CKM ESAM DNM1L SCD MARCKS CTDSP1 CALM2 ZBED5 HAUS7 DNAAF2 CENPH DZIP3
DNAH5 AP4S1 RNF26 MKX SLC1A3 MNT UNC13D GIN1 CA8 ADGRF1 RGS12 PFKFB4 MTPAP CDCA3 HLA-F RBPJL GGACT ARHGEF4 SATB2 ELF4 POLR3H ABTB3 SH2B3 SEZ6L2 GALNT10
RCN2 KCTD12 IGFN1 TPM3 SCLT1 ATF1 CIAO2B RPGR OTUD3 MIGA2 ZNF121 ZNF33A CFAP410 ELF3 NCOR1 ABHD2 PPP1R14C DIPK1A ATP5PF BMPR1A HMBOX1 ELL3 NMU FNIP1 GTF3C6

Low expression (99):
ABCA13 GREB1 TTLL4 GVINP1 ABCF1 ADCY10 PTPRU ENO1 SLC16A6 LRP10 ZNF776 ATP7B JUN METRNL FTL MARCHF7 CLSTN3 HMGCR ABCC5 TMEM64 MRNIP FTH1 CCDC112 C4BPA SUCO
PLEK RIPK4 INHBA ALPK3 L1RE1 VGF TM7SF2 HMOX1 EPB41L5 KIAA0825 ARHGAP23 IGSF8 CDKN1A SLC30A6 ERBB3 NOTCH3 PRG4 TTC39A DYNLT3 HYCC1 NBEAL1 ERICH5 CLCN6 RAB12 UNC80
TYK2 MID1IP1 MKNK2 NPHP4 MAX ABHD4 KIF13A BRWD3 BCLAF3 CUEDC1 SESN2 DMTF1 GCH1 PRKCQ TMEM248 ZNF324 MAFF TCEA3 MIMS2 CTSV LTAP1 FAM53C TPM4 FBXL4 AXIN1
CRISPLD2 SNX33 UBXN8 LMO4 MAN2C1 FBXL2 ASB7 LCP1 KANK3 SHPRH GEMIN8 PRDM11 ZNF469 MT-ATP6 HYPK KIF21B TMEM177 ZNF561 HSP90AB3P ENPP5 SLC38A7 NDUFA11 TVP23C ANKRD13C

Link: https://pubchem.ncbi.nlm.nih.gov/compound/37907
